# Cell-essential genes in WM983B

Organism: Homo sapiens
Source: BioGRID ORCS
Library: Avana (CRISPRn, knockout, Cas9)
Format: Pool, negative selection
Genes scored: 17670
Analysis: CERES
Hit criterion: Score.2 (FDR) < 0.05
Study: Meyers RM (2017), PMID 29083409

To identify gene hits at an FDR < 0.05, ORCS estimated FDRs for the CERES Avana dataset using customized gold-standard positive and negative sets of genes. The custom positive set included genes essential in at least 90% of cell lines in both the CERES Avana dataset (PMID:29083409) and the 10 lines included in Bertomeu et al. (PMID:29038160). The custom negative set included genes essential in zero cell lines from one of the two datasets and in <=10% of the other dataset.

Hits (1877):
RAN, PSMD7, BUB3, SS18L2, DPAGT1, PSMB3, AIRIM, POLR2L, PSMD14, POLR2J, RPL12, CDC123, UTP4, SMU1, SARS1, TXNL4A, YRDC, RPL37, FARSB, RPL23, NIP7, MYC, VPS25, ATP6V0C, RRM1,
RACK1, MASTL, WEE1, FAU, POLR1C, EIF2S1, RUVBL1, POLR2I, RPS13, PSMB6, COPB1, TRMT112, SNRNP200, RRM2, MED30, PSMA1, KIF11, SNRPF, RPS6, DBR1, SRSF2, SF3B4, PSMA6, PSMB4, CHAF1B,
TIMM10, CDCA8, TBC1D3C, KPNB1, DDB1, WDR82, CDC45, RPP21, ZPR1, CDK7, POLR2E, ATP6V1B2, CHEK1, ETF1, PSMA3, RPL4, VCP, PRPF19, CDC5L, RPS20, CCT3, DDX49, LSM2, ESPL1, NCAPG,
NEDD1, LUC7L3, TXN, LTO1, NELFB, RPS11, HAUS1, RPL9, DTYMK, NUDT21, HYOU1, PFDN2, DTL, SF3A1, POP5, MMS22L, THAP1, HNRNPK, LRR1, SRSF7, SRP14, POLR3A, RPS25, SNRPD1, RPS9,
RPS29, PPP2R1A, FBL, SNRPB, ANKLE2, RPL11, POLR3K, GINS2, SPC24, POLE2, RUVBL2, NCBP2, LSM8, PLK1, SAE1, ARMC7, RPLP0, NUP43, NUS1, H3C15, RPL10A, SBDS, INTS3, BUD31, COPG1,
NCAPD3, CCND1, DONSON, TUBB, RNGTT, CCT4, RBM8A, RPS19, SFPQ, CDC16, CDC20, RPL27, GUK1, POLR2A, SNRPE, PSMA5, XAB2, NACA, ZMAT2, DNAJC17, COPS6, ANAPC4, EEF2, RPL32, EIF3G,
PAK1IP1, PAFAH1B1, PDCD2, AARS1, MED11, PSMD3, SDE2, ATP6V1F, PSMB5, ARCN1, DHX37, TARS1, RPS16, PSMG4, CDK1, TCP1, CENATAC, POLR3H, SNRPD2, PSMD4, PRPF31, SCAP, MAK16, TAMM41, RACGAP1,
DAD1, CLTC, KARS1, CIAO3, DYNLRB1, SF3A2, PPA1, MED8, SNAPC5, PRELID1, CENPW, PRPF8, SNAPC1, RPP40, PSMA2, COPB2, GSPT1, SF3B3, POLR2C, RPL19, RNPC3, PSMC3, RFC2, DDX10, HSPE1,
TOP2A, RPS15A, CDC27, RPAIN, RPS3, SF1, DCTN5, XPO1, COPA, DYNC1H1, ALG2, CHMP6, NHLRC2, EIF2B3, RPL7A, ATP6V0B, ALDOA, HSPA5, DDX55, EIF3A, WDR18, PPWD1, SNU13, CPSF4, MIS18A,
RSL24D1, DDX56, SSRP1, RPL18A, HAUS5, WDR75, PDCD11, YARS1, NUP93, SUPT6H, OSGEP, PSMA7, SAP18, HINFP, TBCB, SMG1, HEATR1, TIMELESS, TAF1C, SMC2, RFC3, POLR2D, PHF5A, SRSF3, RPLP2,
WDR43, BRF2, NOL6, GPN2, NOP2, INTS11, TRRAP, POLR2B, ANAPC11, DUT, LETM1, RCC1, SNAPC3, RBM25, PDRG1, INTS6, PUF60, XRCC6, PSMG3, DHX8, CARS1, ELOB, SEC61A1, RPA1, ARIH1,
NEDD8, TRAPPC4, ATP6V1A, PFDN6, CCT2, LSM7, TAF6, VHL, PABPN1, YARS2, VARS1, EIF3B, PCNA, NOC3L, SNRNP25, MVK, SF3B5, ACTL6A, DDX41, VMA22, TUBGCP2, ZNHIT2, AFG2B, USP5, EIF3CL,
EXOSC8, CLNS1A, RPL18, UBE2M, RPL14, MTBP, RPL23A, CTCF, CNOT3, UTP15, PRPF38A, INTS9, PGD, URI1, IMP3, SEC13, RPL8, RABGGTA, GINS1, SNRPA1, RBM22, DHPS, RPS8, CDC23, EIF5,
SLC39A7, EIF1AD, QARS1, DPH3, NOL10, NUP133, BRAF, SAP30BP, NARS1, CPSF1, WNK1, PRPF38B, RPL27A, TNPO3, RPAP1, SUPT5H, RPS28, SBNO1, CDC7, UBL5, CHMP5, RPL24, TBC1D3H, GPN3, DYNC1I2,
ELL, DNM2, UBTF, PMPCB, RPL17, ALG11, IARS1, TSR1, PPP6C, POLD3, PRIM1, RSL1D1, NUP85, POLR1A, TRIAP1, NFS1, ATP2A2, MED6, SPOUT1, WDR12, YJU2, SOD2, NDC80, NOC4L, ELP5,
PSMD2, COPS5, ST20-MTHFS, EIF3E, GEMIN5, CHD4, CIAO1, RRP12, PWP2, GGPS1, PMF1, TUT1, FCF1, WDR74, NOB1, LYRM4, BIRC5, UBR4, YKT6, ATL2, NOP16, EEF1A1, DUSP4, NUP160, CRCP,
UTP20, ECD, HNRNPH1, MCM5, ACTR1A, SYS1, SLU7, RPS12, DHDDS, AK6, NIFK, PSMC5, RRN3, PSMB1, TBCA, SPC25, PELP1, WARS1, ILF3, CENPK, RPL31, SF3A3, HNRNPC, MARS1, SNAPC2,
EIF4A3, U2AF2, TRAPPC3, MCM7, LONP1, RPL35, DHX33, PRMT1, MDN1, MCM2, ARL2, PAM16, CDIPT, CHORDC1, RPA2, FOXD4, SSU72, EMC3, ZNF830, SRBD1, DENR, TRNT1, ATP6V1G1, NLE1, CHERP,
WDR5, EPRS1, RRS1, SOD1, SPCS2, USP36, SF3B1, POLE, DDX54, EXOSC6, SOX10, PTPA, RAD9A, WDR77, BANF1, BUB1B, EIF2B2, NCBP1, CHMP2A, SLC7A6OS, GAPDH, PPP1R12A, DMAP1, GARS1, BYSL,
SNW1, RPS3A, RABGGTB, EEF2KMT, KIF23, ISCU, PRC1, PSMC6, CNIH4, CFAP298, KRR1, FNTB, GPN1, PPP1R8, CDC42, RPL13, NRF1, GPS1, MVD, WDR7, RPS27A, TXNRD1, PSMA4, IPO7, CDK9,
TPI1, AHCYL1, ELP6, CENPN, HSPA9, U2AF1, RPL36, CSNK2B, SCFD1, AURKB, PPP4C, DHX15, SMC4, IARS2, SRP54, KRI1, FERMT2, EIF6, XRN2, SF3B2, KIN, CLP1, NMT1, PMVK, SPCS3,
TOP3A, CDT1, NCAPD2, SNRNP70, DDX47, HSPD1, TLN1, ZBTB11, PCBP1, KTI12, INTS7, PRKRA, SNRPC, EIF3I, ALG1, ATP1A1, CHMP4B, TOMM22, EIF3D, RNPS1, UBE2L3, PMPCA, TRAPPC8, GTPBP4, PSMB2,
POLR3B, UBE2N, PPP1R2, TAF5, NXF1, PRMT5, ARGLU1, RIOK2, RBMXL1, NDUFAB1, PSMD1, EP400, TBL3, CCNA2, RMP64, MED17, OIP5, SYMPK, PRPF3, NVL, PSMC2, GTF2A2, ELP2, DDX23, POLR2G,
PPP1R11, RBBP5, RPS24, MARS2, BUD13, IK, UBA2, RPP30, UPF2, AQP7, TANGO6, MTOR, SRSF1, KANSL3, CIAPIN1, NOP56, NSF, EXOSC10, SMG5, DNAAF10, PRPF6, EFTUD2, NUTF2, WDR55, SDHD,
GTF3A, TOMM40, ILF2, CTDP1, WBP11, TAF8, MED26, NOP58, SETD1A, IMP4, PPAN, ORC6, RBBP6, RPN1, MIS18BP1, ELP1, RPL6, HIRA, MAPK1, BMS1, PPA2, RPE, LSM3, SNRPG, BUD23,
PSMD6, GTF2B, SEM1, ISY1, HAUS3, SNRNP35, URB1, PSMD11, PSMD13, METTL14, MRTO4, TPR, NAPA, NPAT, RPS18, MRPL21, METTL3, TRAPPC1, ERH, HAUS6, TBCC, ANAPC2, EIF3M, INTS5, H2BC11,
CMPK1, TELO2, SUGT1, RBM14, CEP43, IPO13, MMS19, GTF2F2, SENP6, RPS15, RPS2, AQR, SNRNP27, TTC27, SEH1L, SHQ1, CENPA, WWTR1, RFT1, GINS3, PHB2, GMPPB, CWC22, PCF11, GRPEL1,
PAXBP1, RPL15, H3C13, CIAO2B, RPL3, SERBP1, SRP72, SMC3, NOL9, PKMYT1, CHAF1A, UBC, CPSF2, UBE2I, CACTIN, WDR3, CDCA5, ACTR2, GFER, DDX24, PCBP2, RNMT, RCL1, TMED7, METTL1,
MNAT1, EWSR1, FDPS, PPP6R3, CCNL1, TIMM13, KLC2, ZNF207, POLR1B, RPL7, MTREX, POLR1F, CCDC86, UFM1, COPZ1, MED19, SGF29, SART3, NAT10, TONSL, SASS6, TSG101, RPL5, CDC37, DDX42,
NMD3, MED22, SNF8, NUDC, PKM, IPO9, ECT2, DARS1, CUL2, BRD4, DCTN2, ZMAT5, FMC1-LUC7L2, MFAP1, POLR2K, ACTR8, NRDE2, DCLRE1B, COPS4, MPHOSPH10, AP2S1, PIK3C3, RBBP4, TSEN54, MRPL10,
RAD21, POLR1H, EIF4E, IFITM3, ELP3, DCTN3, CKAP5, USPL1, TFRC, SNIP1, RPA3, DCTN6, HMGCS1, PRPF40A, POLD1, FDXR, THOC3, NUP153, TINF2, EXOSC2, PLK4, NAE1, ABCF1, FBXO5, PELO,
SUPT16H, YBX1, HYPK, C19orf53, TAF7, TIPRL, RFC5, RPAP2, BOP1, ATR, CDK4, KAT8, MRPS23, NSMCE1, GBF1, TMEM258, KIF18A, RBM48, VPS51, CPSF3, NOL12, PDAP1, PSMB7, MCM4, UTP3,
MSTO1, NPLOC4, ZNF559, RPS14, DNAJC11, HJURP, NAA15, MRPL49, MEPCE, NELFA, RIOK1, CWF19L2, SUPV3L1, RNF4, VPS41, POLR2F, NAA50, VIRMA, EIF3F, EIF4B, POLR1E, PWP1, POLR3C, NRBP1, GJA3,
PTPMT1, AHCTF1, NOTCH2NLA, EXOSC4, RPS5, THOC1, INCENP, MRPL43, NUP107, EIF4A1, GEMIN6, PYROXD1, RPLP1, TPX2, MRPS21, RBM28, NUBP2, MOCS3, PGS1, SNRPD3, SRFBP1, NUBP1, ABCE1, BRF1, CDC6,
PHB1, NOP14, EIF3H, GTF3C6, AFG2A, HSPE1-MOB4, CSE1L, TERF2, CDAN1, RPS17, CHCHD4, PSMD12, TPT1, CINP, HARS1, NCAPG2, COPE, CYB5B, NKAPD1, MRPL57, SNUPN, NDUFS5, WDHD1, CSTF3, TUBG1,
AKIRIN2, TTC4, INTS1, NOP9, RPL38, SYF2, PCID2, C19orf25, COASY, YEATS4, DIS3, SRPRA, FEN1, RAE1, ERCC2, IPO11, PPIH, STRAP, EPN3, TRAPPC11, EBNA1BP2, SRSF11, NUP62, VPS13D, TRAPPC5,
AURKA, UFD1, NFYC, MCM3, PSMC1, NAA25, XRCC5, PPP1R10, THOC7, NUF2, MRPL16, ZSCAN20, CTU2, SUGP1, YY1, UTP11, RGPD6, KCMF1, CEP131, GRWD1, PGAM1, CCNH, WDR70, SMARCB1, PLA2G10,
GNL2, U2SURP, FAM25G, INTS4, RPTOR, TAF6L, MRPL27, TUBA1C, ADAT2, DDOST, LARS1, TOMM20, XRN1, RBM17, ROMO1, TSPYL5, POTEG, LSG1, POLR2H, CACNB3, ARF4, ZNF574, FXN, POLR3E, RPL28,
SRRT, VMA12, GTF2H1, GMPS, DNM1L, MRPL33, VPS33A, RTCB, MAT2A, THG1L, CMTR1, EXOSC7, BORA, MED18, NSMCE3, ANAPC15, ADSL, TUBGCP4, PABPC1, LSM4, KAT5, HAUS4, CDC40, EMC1, CAPZB,
SACM1L, CRNKL1, TEX10, FBXO42, LTV1, NFYB, ATP5MF, PAF1, TUBA1B, JAZF1, ZNG1B, LRRC37A3, ZCRB1, HNRNPM, NOL7, H2BC4, OSTC, PSTK, PRELID3B, GEMIN4, ZC3H18, GCN1, BANP, GINS4, UTP18,
CHCHD1, ANAPC5, SART1, CCDC174, UBQLN4, SGO1, HDAC3, UPF1, SRCAP, ANAPC1, RARS2, TSEN2, POLR3D, NDOR1, RPS27, MRPL41, CEBPZ, MAD2L2, DNAJC13, CCAR1, FAM86B1, SMG6, MED28, PPP2R3C, SRRM1,
CTPS1, COX7C, ATP6V1E1, RRP7A, ATP5F1B, OTOP1, PTPN23, SMN2, PPIL4, 729574, NOL11, RPP14, NDUFB6, NUP205, SMNDC1, PHAX, CYCS, TBCD, CHMP3, NPIPA1, DR1, EXOSC5, PYM1, TRPM7, SLC35B1,
OLFML3, TARDBP, TMED2, SRSF10, SCD, METAP2, HNRNPU, TARS2, VPS18, TSFM, ZEB2, EMC7, DDX18, RPAP3, TICRR, RNF40, COPS3, RPS23, RBM39, UBAP1, CDK11A, DHX16, UROD, MLST8, OSBP,
WDR25, TTC1, PRPF4, TUBGCP6, TERF1, H2BC13, GLMN, EIF5A, TSEN34, MRGBP, PTK2, GTF3C1, COPS8, PSME1, DDX51, RBM19, CENPT, RRP15, SLC25A3, PES1, GPR61, SON, CPSF6, DOLK, COG3,
AP2M1, BRCA2, TPP2, POLA2, TIMM44, PFDN1, STRN, LSM6, ACTR6, AAMP, H2AC12, MRPL53, MUS81, ATP6V1D, ISCA2, LENG8, GLE1, RPL37A, CCT5, RPL26, PC, RPSA, MCM6, RBM42, TMA16,
DDX21, DDX59, FBXW11, CCNK, PTCD3, SOX9, RAC3, PPM1G, UFL1, HAUS8, RPS7, H2AC20, CCNB1, SPTSSA, OR4F4, GTF2E1, RMI1, DDX6, CTNNBL1, CCT6A, CDC73, ZNG1C, ZW10, KRTAP5-7, RHOQ,
ZNF254, BCLAF1, VMP1, KRABD5, NBPF11, DHX9, ORC1, SRP68, RPN2, MFN2, ALG14, H2BC6, THAP11, RANGAP1, HMGN2, AASDHPPT, EIF2B4, PCED1B, SMC5, NCAPH, TUBGCP3, NUP214, PFDN5, CCDC59, ZNF407,
METTL16, GTF2H4, TAF12, XRCC3, GTF3C2, GLRX5, TUBB8, TAF2, ATP5ME, LCMT1, SEC63, URB2, ARF6, TTI1, RPL34, CFDP1, RUMY2, CCT8, ZNF492, MRPL14, VPS28, THOC5, PRDM10, USP8, ZNHIT3,
PSMG1, FASN, EP300, PSMG2, POLG2, E4F1, CDC26, COX11, NUP98, ATP5F1D, MRPL12, DDX11, ATRIP, CRTC3, PFN1, KDM2A, ACTR10, UBA5, KCNA10, EFL1, TMX2, GEMIN7, MRPL4, OGDH, EIF2B1,
NUDT4, CSTF1, ELAC2, SEPHS2, UQCRFS1, FIP1L1, IRS2, MBTPS1, GNB1L, TIMM29, SNRNP40, HAMP, MRPS34, HNRNPL, YAE1, TBCE, CUL1, SPATA31A6, MRPL38, MRPS5, UTP23, MST1, RINT1, EXOSC1, SURF6,
UTP25, NOP10, DDN, ZC3H8, RPF2, COQ4, RBBP8, STT3A, RRP9, TRIM49C, ATP6V1H, NHP2, TICAM2, EEF1G, EPC2, NDUFAF3, TUBGCP5, DDX20, IMPDH2, ZNF382, RBAK-RBAKDN, POU5F1B, ANKRD49, ZFP69B, NSA2,
BRIX1, OR7D4, PSMD8, SCYL1, EIF4G2, TKT, DOHH, PDE4DIP, RAC1, H2AC18, WDR46, POP1, RAD51, SETDB1, IFITM2, RPL17-C18orf32, RBX1, ESF1, MRPS11, BAP1, NOL8, FARSA, ACIN1, COPS2, NPB,
ISG20L2, CDK12, RAD51C, THAP12, STX18, EXOSC3, ANKRD20A2P, HSF1, ALG1L1P, UBA3, AIP, NCAPH2, CHKA, MTPAP, UQCRC2, SKIC8, SMG8, VRK1, ILK, HSD17B12, BPTF, EEF1B2, SREBF1, STX5, AFG3L2,
MKRN1, SRP9, C17orf58, EMC4, RAD51D, POLD2, NUMA1, KCNC4, URM1, TRMT5, YEATS2, PLRG1, EIF1, SINHCAF, LSM11, PPP1R7, EARS2, POLR3F, MED7, CHMP7, GTF2A1, RTRAF, TAF10, HMGCR, CENPE,
TRAIP, RPRD1B, CRKL, FTSJ3, H2AC8, MYBBP1A, MED21, WTAP, CTR9, SPRING1, CNOT2, EIF4G1, UBA52, PSMC4, MRPS6, AARS2, RTF1, FCGR1BP, ST20, GNL3, PGM3, H2BC14, SRP19, PDCD7, INTS12,
PPIL2, CYP2A13, PPARGC1B, STRIP1, ARGFX, SNAPC4, RBM15, NDUFS8, UQCRH, CENPC, LCE1C, BCAR1, SYPL2, TBP, RCOR1, MRPL55, SRF, RPIA, COX17, ALYREF, ELOA3BP, TRA2B, NOPCHAP1, NBPF3, TTF2,
FAF2, DLST, KANSL2, GGTLC2, MRPL45, HEMK2, PRORP, NUP88, SUDS3, BUB1, PNPT1, ATF4, SMARCA5, MZT1, TFIP11, OVGP1, FNBP4, ASF1B, PPP2CA, ZNF816-ZNF321P, ACACA, TNNT2, SDHB, SKA3, POP4,
SLC25A10, PPP1CA, VPS37A, AATF, ANAPC13, EMC2, SP2, EXOC1, DPH2, TAF5L, DPH5, FGF10, ATP5MG, SPRTN, C1orf74, NELFE, DPPA5, XPO5, MED4, H2BC18, ESPN, MCM3AP, DYNLL1, HNRNPUL2, GAR1,
CLSPN, MRPS12, RAD52, HARS2, AHCY, MRPL15, SSB, ACLY, ARRB1, METTL17, CFD, TOP1, GOSR2, NUCLEOLIN, DLG1, ZBTB35, GALP, SCNM1, SMUG1, SEPSECS, NUP54, SSBP3, LIN9, TOPBP1, PPRC1,
CMKLR1, OR7A10, GPHRA, GOLGA6A, H2AX, AGAP6, OXSM, SLC7A5, ATP5F1C, COX5B, SEC61G, NAF1, MRPL9, NR2C2AP, SMG7, EIF3L, NAA40, PYGM, COG2, TM7SF2, PPM1E, NDC1, LAMTOR2, GSTT2B, MAU2,
ESS2, NMNAT1, MANF, PDCD6IP, IGF1R, PI4KA, H2AZ1, NASP, EPS8L3, SDHC, ZNHIT6, UNC50, FBLIM1, H2AC4, PSD4, RELA, NUP155, INTS2, PPP1CB, COA7, TLK2, DICER1, PREB, GTF3C5, HSP90B1,
CYC1, C1QTNF4, GTF2H2C, EEF1E1, MYO1H, GEMIN2, SFSWAP, MRPS24, ARID2, SIN3A, KIF14, TTK, DNAJC9, MRPL39, PDCD5, PIK3R4, LINC03124, TIMM23, NOLC1, TIMM17A, GOLGA8K, ATP5F1E, MRE11, RRP1, PNN,
ACTR1B, TEPSIN, H2BC10, NOC2L, DNAJA1, NAPG, CENPP, CTU1, NOP53, AURKAIP1, LINC02875, SARS2, FRG2, TADA1, TESK1, PPP1R15B, MRPS14, NAALADL1, ASB4, ATG2A, CFAP20, AKIRIN1, RPP38, MICOS10, MED10,
FAM133B, ORC5, TSC22D2, RPL36AL, CCDC85B, TMEM201, SPDL1, NDUFAF8, CLCC1, C12orf56, MRPL18, ACO2, NDUFC2, ZZZ3, LTB4R2, ITGB7, STIL, OR2A4, OR11H1, MRPS10, ARMC5, CDK2, BRD8, PNKP, OR1D2,
TRNP1, CENPH, CCDC184, MED1, TFAM, BRMS1, PHC1, SAP130, NDUFA8, POP7, COX6A1, DHFR, ZNF442, PEA15, C9orf78, FSAF1, PPP2R2A, RPL7L1, SPDYC, TADA3, INTS14, LSM5, RCOR2, SEC16A, VPS72,
MECR, H2AJ, SDC1, RPF1, NBEAL1, PTP4A2, UMPS, PCNX3, HSCB, EXOC5, ICMT, FOXL2, ZNG1E, IFT70A, MRPS27, KCNK4, MTRNR2L8, DRAP1, USP7, NDUFA11, TIMM9, C3orf38, KLF7, TAMALIN, AGAP2,
MRPS2, HS6ST1, SEC61B, TFB2M, EIF2S2, TAF1D, MRPL17, DOLPP1, QRSL1, UBE2C, CYB5R4, PDPK1, USP10, SPTLC1, HSP90AB1, MAP3K11, CDCA3, FPGS, OR4A47, MICALL1, ELAVL1, H2AC6, OR1J1, TOR2A, YJU2B,
LRRC10B, TTI2, HMGA1, EEFSEC, MZT2A, USF2, SYT1, THOC6, OR2T3, NPIPA5, MRPS18B, BBLN, NCKAP1, GFM1, GFPT1, UTP6, PPIA, SDHAF2, CCDC87, FNTA, XYLT2, WDR24, LARP1, REV3L, TIMCC,
TMEM132A, RFC4, MEN1, FIBP, DDX27, NDUFB4, ZNF236, CENPX, NUCB1, WSCD2, ZNF468, MON2, SARNP, ZNF506, ZNF763, ITGAV, CAND1, YPEL4, DRG1, ETFB, MED29, KXD1, MAX, COX6C, COX5A,
FAAP20, NOM1, DNAJA3, FARS2, DHX36, PEF1, MIS12, RNF20, ENO1, PDCD6, CPAMD8, LRPPRC, MRPL24, STARD7, PALB2, BIN1, RPL41, STIMATE-MUSTN1, RSRC2, MOG, BDP1, MCMBP, PLEKHN1, NDUFA10, ANLN,
PPM1J, UBXN4, RFK, GTF2E2, PDCL, KCND3, GNG3, GET3, OR4E2, MAD2L1, AGAP5, CRIPTO, SMARCA4, ZDHHC24, ELOA, GNPNAT1, TEX2, NGDN, BTF3L4, CNOT9, SRPRB, OXA1L, MRPS7, STON1-GTF2A1L, ZNF658,
BORCS5, NDUFB7, DPY19L2, RSAD1, MINDY1, CTBP2, POLRMT, CCDC6, FAM32A, SDHA, TPM4, TUBE1, H3-3A, PRRC2A, BCS1L, DCTN1, PRAMEF6, ICE2, UBQLN1, CABP4, KIF2C, KCTD10, COX15, CEP192, HSPA14,
NPAS4, DDX1, SLC22A25, DNAJC8, WAC, RPL13A, FAM229A, ATXN7L3, EGLN1, DMRTA2, KRT6A, INS, PPIAL4D, NDUFB10, RICTOR, ABCG1, RBM4, UQCRB, ARPC3, MAGOH, DNAJB6, AHR, H2AC7, TGS1, COG1,
HOXC10, SLX1A, ZCCHC9, KRTAP4-2, H4C12, ABT1, DDX19A, H2BC7, OR4F21, NOS1AP, TMEM240, NSD1, CRLS1, MED20, ASF1A, TEAD1, RTN3, SUCO, BCDIN3D, SCGB1D1, SUPT4H1, UBE2D3, CSH2, CNOT1, PDZK1IP1,
ZNF687, H1-4, NBAS, NDUFB9, NDUFS2, PPY, TCOF1, MRPS9, MTRF1L, CTSF, CRTC2, SLC39A5, TMED8, RTTN, OR5K2, TP53RK, NR0B2, PIGO, IBA57, ERVW-1, ZC3H13, ATF1, LURAP1, MRPL34, TEDC1,
PPP1R14B, POLR1G

Cells: WM983B (Melanoma Cell Line)
Setup: Timecourse, 21 Days
Phenotype: cell proliferation
